Set: ILRUN
Species: Homo sapiens
Database: Harmonizome dataset CM4AI KOLF21J CRISPRi Gene Perturbation Atlas
Description: inflammation and lipid regulator with UBA-like and NBR1-like domains (NCBI Entrez Gene Database, 64771)
Set type: gene perturbation
Association: gene-gene perturbation associations by differential expression of gene A following perturbation of gene B
Measurement: gene expression by RNA-seq

Increased expression (237):
VTN, C8orf48, OSR2, SH2D7, LRRC52, ARHGAP36, APOA2, ADH1A, GABRA4, TRIM72, TRIM74, OR10A2, CLEC19A, ROBO4, PI16, BTN1A1, SLC16A11, TRIM15, PCDHB6, DGAT2L6, HORMAD1, UPB1, TM4SF20, RFPL3, ADAMTSL2,
SPNS2, DPYSL5, OVCH1, KLLN, SP6, REM2, GSTT2, TPPP, LOC105378220, THEMIS, SLC10A6, TMC3, LGALS9, KCNE4, CD68, CRH, CX3CR1, NPIPA7, SPINK13, SLC44A4, NAA11, TAS2R19, BMP3, LHX1, UCN,
SPATA31H1, CXCL13, RHCE, DUSP8, SMLR1, ATG7, ABCA9, HNF1B, ACE2, PABPC1L2B, STARD6, GPR34, PROP1, CFAP276, CCDC197, CFAP141, TAFA3, CBLIF, GPRASP3, CPHXL2, SELE, SPATS1, YIPF7, SAMD11, OOSP1,
VCX3A, PCDHB11, SPDYE6, SYCP1, WEE2, HABP2, COX4I2, LAPTM5, ABCC3, CD93, LRRD1, BRD10, SNX20, GTSF1, CDKN2A, CCR3, SPDYC, TLR8, CXCL14, OR8D4, C3orf80, VSX2, TNFRSF14, CEMP1, TBC1D28,
RPL4, CPA2, ENTPD8, TTC9B, PCDHGA7, CRHR1, WNT7A, SSC5D, SFRP5, CRYBB2, SERPINB10, ACSM5, HCAR1, PCDHGB5, PCDHGB7, NACA2, TMEM132D, PLSCR2, CH25H, RGS11, PROK1, PCDHA13, TTC16, HMGB4, ERVV-1,
PLA2G2C, OPTC, DDI1, PCDH20, CXorf58, TTC24, EVI2A, CSF1R, CD27, BEAN1, CEL, CRYBA1, ANKRD53, SPHKAP, CDH17, CRHBP, PLCD4, AKR7A3, RAD9B, IRX1, A1CF, RHOJ, ISLR2, ARGFX, PADI4,
SPDYE2B, SHBG, TRAF3IP3, GPRC5A, LKAAEAR1, OR14A2, ZNF396, GHRH, APOA1, LOXL4, PRSS27, RERGL, DDX4, ITPKA, SLC7A4, ADGRF5, PLGLB2, TRPM8, STMND1, SMPDL3A, GLRB, CSRNP1, SEC14L5, RAB11FIP5, B3GALT6,
LSAMP, SNF8, MYO5A, SECISBP2, CRTC3, DRC4, ITIH6, EPAS1, BRD3OS, ZSCAN9, FAN1, ZNF28, COX20, PAQR5, IER2, PARP1, EBP, BKGD, STK16, ADGRB3, MBNL1, XKR8, RABL6, THSD4, GORASP2,
GCC2, KMT2C, MAP3K8, USP10, TTLL1, TSPAN11, ZNF345, HMGA1, CDCA8, FEM1B, UBE2L3, BAG4, RPL6, RELCH, SMPD4, EFNB3, NUDT11, APBB1, SLC75A1, ACSBG1, PATL2, CC2D2B, ZNF491, SLC10A4, IGFBP5,
AGER, TNNI3K, SYCE3, CNOT6, IRF9, USP35, FAM234B, ABHD12, BCORL1, RBFOX2, TRMT11, C3orf62

Decreased expression (133):
RAMP1, SLC5A8, SULT2B1, SMIM47, PRB3, SSUH2, BAIAP3, EBF3, CCL28, CLIP4, UQCC2, TMEM236, SACK1E, ABHD1, LRRC66, FOXJ1, IFITM10, GREM2, GADL1, SNTN, NOS3, ARMCX6, EPX, SH2D6, PTGDS,
FAM222A, CFP, C9orf43, DUSP9, GNMT, SERPINB3, ADCY4, CDC42EP4, HLA-DMB, ADRA2A, SPACDR, HLA-DQB1, PLAC8, SDR16C5, SLC11A1, PCDHA11, MTUS2, IGF1, BCO2, TNFRSF25, SPA17, DACT3, PDE4D, EYA2, ZNF568,
ABCD1, NINJ2, TOMM7, AIDA, SLC1A6, ZNF614, GFUS, MAST4, TAC1, EIF2S3, CENPN, MMP23B, NT5E, RAB27B, AURKC, FOXL2NB, ELL3, ARHGEF7, GALT, ARF6, TESK2, JAKMIP1, ARL17B, CAPNS1, RPS12,
DNAJB12, HNRNPR, HENMT1, FOXO3, STAU2, LRRC17, UTF1, FMO5, RPRM, U2AF1, YJEFN3, SMC1B, RTF1, RAD51AP1, LRP4, PGK1, AP2M1, IPO7, HPRT1, TNFRSF13C, NLRP7, LAPTM4A, DDIT4L, BGLAP, DFFB,
KRR1, ZNF829, CYP46A1, GSTO1, SYT2, KIZ, ESR2, ZNF618, VASP, RAB38, TCP11L1, FAM120AOS, POLD1, ZNF521, LYN, PWP1, AKAP17A, PWWP3B, GPER1, PDGFRA, NBPF14, PLP2, DOHH, HMGN5, TEPSIN,
TMA7, RNF14, PFN2, SEPTIN4, NFE2L2, ILRUN, C1orf21, CCSER1
